Organism: Homo sapiens
Source: Harmonizome dataset LINCS L1000 CMAP Signatures of Differentially Expressed Genes for Small Molecules
Set type: small molecule perturbation
Association: gene-small molecule associations by differential expression of gene following small molecule perturbation
Measurement: gene expression by L1000 assay

Increased expression (43):
MSLN SLC4A4 TSPAN8 NPR3 UAP1 ACKR3 SIK1 OAT GSN LGALS3BP SERPINA1 IGFBP7 CXCL8 SPINK1 CSTA KRT5 FGFR3 FHL1 COL9A3 WIF1 C5AR1 SERPINI1 ALDH1A3 ENPP4 ADIRF
KLK11 MMP9 BCL2A1 STOM ENPP2 TF 1060P11.3 PLAGL1 GSTA1 ALDOB CD14 PCK1 PRSS21 PCOLCE2 GPC3 CES1 FABP5 TCTA

Decreased expression (18):
- SLC7A11 (solute carrier family 7 member 11)
- TFAP2A (transcription factor AP-2 alpha)
- PSRC1 (proline and serine rich coiled-coil 1)
- TIMM9 (translocase of inner mitochondrial membrane 9)
- MICAL2 (microtubule associated monooxygenase, calponin and LIM domain containing 2)
- TRPS1 (transcriptional repressor GATA binding 1)
- AURKA (aurora kinase A)
- EIF5 (eukaryotic translation initiation factor 5)
- AURKB (aurora kinase B)
- CEMIP (cell migration inducing hyaluronidase 1)
- SYNE3 (spectrin repeat containing nuclear envelope family member 3)
- CDC25B (cell division cycle 25B)
- FZD7 (frizzled class receptor 7)
- PODXL (podocalyxin like)
- ASPH (aspartate beta-hydroxylase)
- AMIGO2 (adhesion molecule with Ig like domain 2)
- NNMT (nicotinamide N-methyltransferase)
- LRRC8D (leucine rich repeat containing 8 VRAC subunit D)

Set: BRD-K93788137_PF-431396_BT20_3_h_3.33_um
